Organism: Homo sapiens
Source: Harmonizome dataset Tahoe Therapeutics Tahoe 100M Perturbation Atlas
Set type: drug perturbation
Association: gene-drug perturbation associations by differential expression of gene following drug perturbation
Measurement: gene expression by RNA-seq

Increased expression (100):
- SMYD3 (SET and MYND domain containing 3)
- NAMPT (nicotinamide phosphoribosyltransferase)
- SOD2 (superoxide dismutase 2)
- PHLDB2 (pleckstrin homology like domain family B member 2)
- PDE8A (phosphodiesterase 8A)
- FNDC3A (fibronectin type III domain containing 3A)
- NCEH1 (neutral cholesterol ester hydrolase 1)
- YBX3 (Y-box binding protein 3)
- OASL (2'-5'-oligoadenylate synthetase like)
- CSNK1A1 (casein kinase 1 alpha 1)
- DST (dystonin)
- PABPC1 (poly(A) binding protein cytoplasmic 1)
- RPS12 (ribosomal protein S12)
- ARL15 (ARF like GTPase 15)
- KMT2E (lysine methyltransferase 2E (inactive))
- ZFAND6 (zinc finger AN1-type containing 6)
- SBNO1 (strawberry notch homolog 1)
- HNRNPH1 (heterogeneous nuclear ribonucleoprotein H1)
- TXNRD1 (thioredoxin reductase 1)
- STK24 (serine/threonine kinase 24)
- PAN3 (poly(A) specific ribonuclease subunit PAN3)
- UGCG (UDP-glucose ceramide glucosyltransferase)
- SVIL (supervillin)
- MYH9 (myosin heavy chain 9)
- YAP1 (Yes1 associated transcriptional regulator)
- RAB7A (RAB7A, member RAS oncogene family)
- LDHA (lactate dehydrogenase A)
- ARHGEF12 (Rho guanine nucleotide exchange factor 12)
- PLCB4 (phospholipase C beta 4)
- EXT1 (exostosin glycosyltransferase 1)
- NBAS (NBAS subunit of NRZ tethering complex)
- SRRM2 (serine/arginine repetitive matrix 2)
- PRRC2C (proline rich coiled-coil 2C)
- TRIO (trio Rho guanine nucleotide exchange factor)
- IFIH1 (interferon induced with helicase C domain 1)
- IGF2BP2 (insulin like growth factor 2 mRNA binding protein 2)
- CEP295 (centrosomal protein 295)
- KIF5B (kinesin family member 5B)
- LUC7L3 (LUC7 like 3 pre-mRNA splicing factor)
- RIGI (RNA sensor RIG-I)
- CD44 (CD44 molecule (IN blood group))
- JMJD1C (jumonji domain containing 1C)
- UBE2E2 (ubiquitin conjugating enzyme E2 E2)
- ELL2 (elongation factor for RNA polymerase II 2)
- RDX (radixin)
- OGA (O-GlcNAcase)
- HNRNPA1 (heterogeneous nuclear ribonucleoprotein A1)
- FLNB (filamin B)
- ITGB1 (integrin subunit beta 1)
- RPL11 (ribosomal protein L11)
- DERA (deoxyribose-phosphate aldolase)
- NDRG1 (N-myc downstream regulated 1)
- ASAP1 (ArfGAP with SH3 domain, ankyrin repeat and PH domain 1)
- B2M (beta-2-microglobulin)
- TRA2A (transformer 2 alpha homolog)
- FMNL2 (formin like 2)
- TENT2 (terminal nucleotidyltransferase 2)
- BTBD9 (BTB domain containing 9)
- PGK1 (phosphoglycerate kinase 1)
- AFF4 (ALF transcription elongation factor 4)
- HLA-A (major histocompatibility complex, class I, A)
- MAN2A1 (mannosidase alpha class 2A member 1)
- FKBP15 (FKBP prolyl isomerase family member 15)
- BRAF (B-Raf proto-oncogene, serine/threonine kinase)
- ESYT2 (extended synaptotagmin 2)
- DGKD (diacylglycerol kinase delta)
- SLMAP (sarcolemma associated protein)
- UBAP2L (ubiquitin associated protein 2 like)
- ZMYM2 (zinc finger MYM-type containing 2)
- SREK1 (splicing regulatory glutamic acid and lysine rich protein 1)
- RPL35A (ribosomal protein L35a)
- NFAT5 (nuclear factor of activated T cells 5)
- RBM39 (RNA binding motif protein 39)
- NCKAP1 (NCK associated protein 1)
- MACF1 (microtubule actin crosslinking factor 1)
- RICTOR (RPTOR independent companion of MTOR complex 2)
- SET (SET nuclear proto-oncogene)
- EXOC4 (exocyst complex component 4)
- UBR1 (ubiquitin protein ligase E3 component n-recognin 1)
- MAP2K5 (mitogen-activated protein kinase kinase 5)
- CBFB (core-binding factor subunit beta)
- ZC3H13 (zinc finger CCCH-type containing 13)
- EIF2S2 (eukaryotic translation initiation factor 2 subunit beta)
- CUL3 (cullin 3)
- ACIN1 (apoptotic chromatin condensation inducer 1)
- RRAS2 (RAS related 2)
- MIS18BP1 (MIS18 binding protein 1)
- ANKHD1 (ankyrin repeat and KH domain containing 1)
- IGF1R (insulin like growth factor 1 receptor)
- TAF1D (TATA-box binding protein associated factor, RNA polymerase I subunit D)
- PRPF40A (pre-mRNA processing factor 40A)
- MBD5 (methyl-CpG binding domain protein 5)
- SCAPER (S-phase cyclin A associated protein in the ER)
- ITGA2 (integrin subunit alpha 2)
- RSAD2 (radical S-adenosyl methionine domain containing 2)
- NEMF (nuclear export mediator factor)
- NBEA (neurobeachin)
- NFE2L2 (NFE2 like bZIP transcription factor 2)
- RPL9 (ribosomal protein L9)
- TPM3 (tropomyosin 3)

Decreased expression (100):
GAPDH, INTS6, HSP90B1, HMGA2, PLOD2, PTMA, UBC, AHNAK, CALU, HSPA5, ZSWIM6, PKM, KCNMA1, SPDYA, GNAS, AGAP1, CNOT2, CCDC138, TPT1, SEC31A, FNDC3B, VMP1, CDCP1, DNER, MTHFD1L,
TUBA1B, ARB2A, ZC3H12C, PCED1B, RACK1, RALY, PMEPA1, ZMYND8, ERCC6L2, SEC24D, PNRC1, RPS27A, FGD6, TOP1, ARPC2, EIF3A, USP53, POTEF, ZC3H12B, COL5A1, PRR16, PRH1, RPL28, NUFIP2, ATM,
MON2, UBR4, RAI14, ITGAV, PDCD6IP, RPL27A, RYBP, EVI5, FOXO3, TBC1D8, SLC25A36, ATG10, HM13, NPM1, CSDE1, NABP1, CANX, TULP4, HSP90AA1, NLK, DDX17, TMSB10, VPS72, RNGTT, MARCKS,
PRKCA, DDX46, PDIA4, PDGFA, LIMS1, TUBB4B, XRN2, TOP6BL, TOP2A, ATP1B1, MTMR3, ANKRD28, CTNNAL1, FRMD6, ATG7, WDR59, CAPN2, LMAN1, TTC19, JUN, FXR1, KPNA4, GCC2, RRBP1, ARL13B

Gene set: Chlorhexidine (diacetate)_SW 1271
Chlorhexidine (diacetate) perturbation in SW 1271 cell line (Tahoe Therapeutics)
